Set: GSE48812 8 V 5 SULFORAPHANE HUMAN
Species: Homo sapiens
Database: Enrichr library RummaGEO DrugPerturbations 2025
Study: GSE48812
Set type: genes differentially expressed after treatment with a drug or compound
Resource: https://rummageo.com/

Up-regulated or higher (539):
AADAT, ABCA2, ABCA3, ABCB6, ABCC4, ABCD1, ABHD10, ABHD2, ABHD4, ACADS, ACADSB, ACAP3, ACER2, ACKR3, ACOX3, ACSL1, ADAM7, ADAMTS1, ADGRG6, ADGRL1, ADRA2A, AIDA, AKAP1, AKR1B10, ALDH3A2,
ALDH3B2, ALDH6A1, AMH, AMHR2, ANAPC13, ANGEL1, ANK3, ANKH, ANKRD46, APMAP, APPL2, ARHGAP30, ARHGEF26, ARMH1, ARRB1, ARSD, ARX, ASAH1, ATMIN, ATOSA, ATP13A1, ATP1B1, ATP6AP1, ATP7A, ATPAF1,
AUH, BBS10, BBS4, BCL6, BICDL2, BRINP3, BSCL2, BSPRY, C13orf46, C1orf115, C2CD2L, C4orf50, CAB39L, CACNA1D, CAMKK1, CARD14, CASTOR2, CBX2, CBX6, CBX7, CCDC117, CCDC154, CCDC159, CCDC78, CCS,
CDK19, CDK20, CDYL2, CENPN, CERS4, CFAP410, CHD3, CILK1, CLCC1, CLN8, CNDP2, CNNM2, COG4, COL26A1, COL6A1, COQ6, COQ8A, COQ9, CPE, CPNE3, CPNE7, CPT1A, CRACD, CRACR2B, CRAT,
CREB3L4, CRELD1, CRYL1, CRYM, CTBP1, CYB561, CYFIP2, D2HGDH, DBNDD1, DCAF6, DCXR, DDC, DDX41, DDX53, DEFB132, DEGS1, DENND11, DGAT2, DGKQ, DHRS7, DIDO1, DIO3, DIP2C, DIS3L, DNAJA1,
DNASE2B, DSEL, DUSP2, ECHS1, EFCAB12, EFCC1, EFNA5, EID1, ELOVL7, ENDOD1, ENPP5, ENTPD6, ENTREP2, EPB41, EPB41L4B, EPHA6, EPHB3, EPHX2, ERBB2, ERBB3, ERGIC1, ERVK3-1, ETFA, ETV1, EVL,
FA2H, FAM120C, FAM162A, FAM177B, FAM78A, FAN1, FASTK, FBXL17, FBXO28, FBXO9, FECH, FGFRL1, FMC1-LUC7L2, FOLH1, FOXA1, FOXRED2, FXR2, FYRD1, GAA, GAGE2E, GALT, GASK1B, GATA2, GATD3, GBA2,
GFM1, GFOD2, GLB1L2, GLP1R, GLP2R, GLYAT, GLYATL2, GNAZ, GNS, GOLM1, GOLM2, GPRIN2, GPT, GREB1, GRHL2, GRK1, GSR, GTF2H2, GTF2H2C, GULP1, H3C7, HERC3, HGD, HID1, HINT3,
HLA-DMB, HOGA1, HOMER2, HOXB13, HOXC12, HPN, HSPA12A, HSPD1, HTR6, ID2, IDH1, IGF1, IL17RC, INPP5A, INSR, IQCE, IQGAP2, IQSEC2, ISX, IVD, KAT2A, KAT2B, KCND3, KCNQ2, KDM4B,
KDM6A, KEAP1, KIAA0319L, KIAA0513, KIAA1958, KLF15, KRABD2, KRTAP11-1, L3HYPDH, LARS2, LDHD, LETM1, LGI2, LHX2, LIMCH1, LPIN2, LRP12, LRRC20, LTBP3, LUZP2, LYNX1, MACIR, MACROD1, MAGEF1, MAML3,
MANEAL, MAOA, MAP3K13, MAPRE3, MAPT, MARCHF2, MARCKSL1, MBOAT2, MCCC1, MED29, MFSD11, MFSD12, MGST1, MIA3, MICU1, MIMS2, MLEC, MLPH, MLXIP, MMP15, MORC2, MPP2, MPV17L, MRM3, MSI2,
MTARC1, MTERF4, MTG1, MTG2, MTMR9, MXI1, MYBPC1, MYH14, MYL5, MYO6, NAAA, NACC2, NADK, NAP1L3, NDRG2, NDUFAF1, NECAP1, NEDD4L, NELFCD, NEO1, NETO1, NIPSNAP3A, NKX3-1, NLGN1, NOSTRIN,
NPEPPS, NPR2, NPRL2, NPTXR, NSF, NTPCR, NUDT9, NUP210, ODAM, OR51E2, OSBPL5, P4HTM, PARP10, PAX1, PCCB, PCED1A, PCGF3, PCSK6, PCYOX1L, PDE9A, PDHB, PDHX, PDXDC1, PEX5, PFKM,
PGAP3, PGC, PHAF1, PHF8, PHKB, PHYH, PI4KA, PI4KB, PIAS2, PIGH, PIK3C2B, PIK3R3, PIR, PITPNA, PKN1, PLA2G12A, PLA2G4F, PLAAT3, PLCB4, PLEKHA7, PLEKHB1, PLEKHH1, PLPP1, PLPP6, PLPPR2,
PMEL, PNPLA7, PODXL, PODXL2, POLD2, POLR3K, POMGNT1, POMZP3, PPFIBP2, PPP2R2C, PPP3CA, PRKACB, PRKCA, PRKCD, PRKD1, PRPS1L1, PRSS27, PRUNE1, PRXL2B, PSD4, PSMC5, PTGR1, PTK2B, PTPRJ, PTPRS,
PURA, QTRT1, RAB17, RASSF3, RBM47, RCOR3, RDH11, RETREG1, RFPL2, RFX6, RHOU, RHPN2, RIMBP3, RMND5A, RNF41, RORC, RTN3, RUNDC1, RWDD2A, SAR1B, SARAF, SARM1, SCMH1, SDSL, SEC11C,
SECTM1, SEL1L3, SELENBP1, SEPTIN3, SEPTIN5, SERINC5, SESN1, SEZ6L2, SGSH, SGSM3, SH3GLB2, SHROOM3, SHTN1, SIGLEC14, SLC11A2, SLC12A7, SLC16A6, SLC19A1, SLC22A2, SLC22A3, SLC22A5, SLC25A10, SLC25A23, SLC25A25, SLC25A38,
SLC25A4, SLC26A11, SLC29A4, SLC30A4, SLC35E2B, SLC39A6, SLC39A9, SLC44A4, SLC45A3, SLC46A1, SLC4A4, SLCO4A1, SLPI, SMAD9, SMAP2, SMCO4, SMIM14, SMPDL3B, SNRPN, SNTB2, SOBP, SORD, SPATA20, SPRYD4, SRD5A3,
SRP14, ST3GAL1, ST6GALNAC1, STEAP1, STEAP2, STIM1, STK32C, STK39, STK40, STRBP, STUM, STX3, SUFU, SVIP, SYT3, TAF7, TAFA4, TBC1D30, TBC1D9B, TBCD, TBX15, TBX3, TBXAS1, TC2N, TCP1,
TDG, TELO2, TERF2IP, TFPI, TGM3, THEM4, THEM6, THNSL2, THTPA, TKFC, TLE3, TMEFF2, TMEM106C, TMEM120B, TMEM144, TMEM184A, TMEM208, TMEM210, TMEM38B, TMEM63C, TMPRSS2, TMTC2, TOM1L2, TOX4, TP53INP1,
TP53INP2, TPD52, TREX1, TRIM68, TRPM2, TSC2, TSNAX, TSPAN33, TTYH2, TUB, TXNRD1, TXNRD2, UBL3, UGDH, UGT2B10, UGT2B15, UGT2B4, ULK1, ULK3, UNC119B, UNC13B, UNC5A, UNC5C, UNKL, UPK3A,
USP19, USP54, VIL1, WDR6, WNK2, ZBTB16, ZKSCAN2, ZNF138, ZNF232, ZNF528, ZNF606, ZNF776, ZNF778, ZNG1E

Down-regulated or lower (1233):
AARS1, ABI1, ABI2, ABLIM1, ACCS, ACD, ACOT7, ACOT9, ACSF2, ACTN1, ACTR2, ADAM17, ADAM8, ADAMTS3, ADAMTSL4, ADAMTSL5, ADCY8, ADORA2B, ADPRH, ADRA1D, AFAP1, AFAP1L1, AFDN, AGFG1, AGPS,
AGRN, AHNAK2, AHR, AKNA, AKR1B1, AKT3, ALCAM, ALDH1A3, ALDH7A1, AMOTL1, ANKLE2, ANKRD6, ANO6, ANTXR2, ANXA3, ANXA4, ANXA5, AOX1, AP3B1, AP3S1, AP4E1, APBB2, APCDD1L, APLP2, APOL6,
APP, ARAP2, ARF6, ARHGAP21, ARHGAP23, ARHGAP29, ARHGAP40, ARHGAP5, ARHGEF1, ARHGEF17, ARHGEF2, ARHGEF28, ARHGEF7, ARID3B, ARK2C, ARL15, ARL4A, ARL4D, ARL6IP6, ARMCX1, ARPC1A, ARPC1B, ARPC2, ASAP2, ASL,
ATAD1, ATF6B, ATP10D, ATP13A3, ATP1A4, ATP2B4, ATP8B2, ATXN2L, ATXN7L3, AURKA, AURKB, AUTS2, AVPI1, B2M, B3GNT2, B3GNT8, B4GALT1, B4GALT2, BACE2, BAK1, BCAM, BCAR1, BCAR3, BCL11B, BCL3,
BCL9L, BFAR, BHLHE40, BICD2, BIRC2, BIRC3, BLACAT1, BLCAP, BMAL1, BMAL2, BMERB1, BMP1, BORA, BTBD10, BTBD3, BTC, BUB1, BUD13, BZW1, BZW2, C1orf116, C3, C3orf52, C6orf132, CA12,
CAB39, CACNA2D1, CACUL1, CALM1, CALM2, CAMK2D, CAMSAP2, CAP1, CAPN1, CAPN2, CAPN6, CAPNS2, CARD10, CARD16, CARM1, CARS1, CAV2, CAVIN1, CAVIN2, CBL, CBR4, CCBE1, CCDC174, CCDC50, CCDC6,
CCNA2, CCNB1, CCNYL1, CCSER2, CCT5, CCT7, CD1D, CD24, CD274, CD47, CD59, CD68, CD70, CD82, CDA, CDC16, CDC20, CDC25B, CDC42EP4, CDC50B, CDCA4, CDCA7, CDCA7L, CDCP1, CDK17,
CDK6, CDKL2, CDR2, CDV3, CDYL, CELSR1, CEP120, CEP15, CEP41, CEP55, CERS6, CFAP251, CGAS, CHAC1, CHD4, CHMP1B, CHMP2B, CHRNB1, CHST11, CHST15, CHST3, CKAP5, CKS1B, CLDN1, CLDND1,
CLIC1, CLIC3, CLIC4, CLIP4, CLMP, CLPTM1, CLTCL1, CMTM3, CMTM6, CMTM7, CNIH1, CNN2, CNN3, COG5, COL18A1, COL4A2, COL4A6, COL8A2, COPB1, CORO1A, CORO1C, CORO2A, CORO2B, COTL1, COXFA4L3,
CPA6, CPVL, CRCT1, CREB3L2, CRIM1, CRIP2, CRKL, CRTC3, CRYBG1, CRYBG2, CSGALNACT2, CSNK1E, CSNK2A2, CSTB, CTDSP2, CTNNAL1, CTSB, CTSC, CXCL11, CXCL17, CXorf38, CYB5R2, CYB5R4, CYFIP1, CYP24A1,
CYP27B1, CYP2S1, CYRIB, CYYR1, DAB2IP, DBNDD2, DDHD2, DDOST, DDR1, DDX39B, DEDD2, DEPDC7, DERA, DESI2, DGKA, DHDDS, DHRS3, DHTKD1, DIS3, DLK2, DLL1, DMD, DMWD, DNAAF9, DNAJA4,
DNAJC10, DOCK2, DOCK6, DOCK9, DPP9, DPYD, DPYSL3, DSC3, DSCAM, DSE, DTX2, DTX4, DUSP11, DUSP14, DUSP6, DUSP7, DYNC1I2, DYRK2, E2F4, E2F7, EBNA1BP2, ECE1, ECHDC1, EDEM1, EFEMP1,
EFHD2, EFL1, EFNB1, EGFR, EHD1, EHD2, EHD4, EIF3C, EIF3D, EIF5, EIF6, ELF4, ELL2, ELOF1, ELOVL4, EMC1, EML2, EMP2, ENOX2, ENTPD3, EPAS1, EPB41L2, EPB41L4A, EPHA1, EPHA2,
EPHB4, EPS8, ERAP1, ERC2, ERLIN1, ERMP1, ERO1A, ESRP1, ESYT2, ETF1, ETNK2, ETV4, ETV5, ETV6, EXOC2, EXOC6B, EXT1, EXT2, EYA2, EZH2, EZR, F11R, F2RL1, FAM107B, FAM110C,
FAM167A, FAM169A, FARP1, FBLIM1, FBLN1, FBXO17, FBXO27, FBXO5, FBXO7, FCHO2, FCHSD2, FER, FERMT1, FGD6, FGF13, FGFR2, FHL2, FIBIN, FKBP1B, FKBP5, FKBP9, FLII, FLNA, FLNB, FMNL3,
FNDC3B, FOSL1, FOSL2, FOXC1, FOXC2, FOXO1, FRAS1, FRMD4A, FRMD4B, FRMD5, FRMD6, FSCN1, FSTL1, FSTL3, FUCA2, FURIN, FUT3, FXYD3, FYB1, FZD6, GALNT12, GALNT14, GALNT18, GALNT2, GALNT3,
GANC, GARS1, GART, GAS6, GCLC, GDNF, GGACT, GGH, GJB6, GLB1, GLG1, GLIS2, GLRB, GM2A, GNA13, GNAI2, GNAI3, GNAQ, GNB4, GNG11, GNG12, GNPAT, GORASP2, GPBP1L1, GPC1,
GPCPD1, GPD2, GPR153, GPR161, GPR176, GPR87, GPSM2, GPSM3, GPX3, GPX8, GRAMD2B, GRN, GSDMD, GSDME, GSK3B, GSN, GSTCD, GSTO1, GSTO2, GSTP1, GTF2H3, HAPLN3, HCAR3, HDGFL3, HECA,
HEG1, HES2, HIF1A, HIPK3, HLA-A, HLA-C, HLA-DOB, HLA-E, HMCES, HMGA1, HMGB2, HMGN2, HMGN4, HNRNPAB, HNRNPM, HOOK2, HOXA9, HOXB2, HOXD11, HOXD8, HOXD9, HPSE, HROB, HSPA4L, HSPG2,
HTATIP2, HTRA1, HYCC1, IARS1, IER5, IFFO2, IFI30, IFITM2, IFITM3, IFNGR2, IGF2BP3, IGFBP4, IGFBP7, IGSF3, IL13RA1, IL1RAP, IL1RN, IL33, IL4R, IMMT, INAVA, INCENP, INF2, ING1, ING3,
INPP4B, INPP5D, IQGAP1, IQGAP3, IRF1, IRF2, IRF6, IRS1, ISYNA1, ITCH, ITGA3, ITGA5, ITGA6, ITGB1, ITGB4, ITGB5, ITPA, ITPR3, ITPRID2, ITPRIP, JADE2, JAG1, JAK1, JOSD1, JUP,
KANK1, KATNA1, KATNBL1, KCNC4, KCNH8, KCNK15, KCNQ5, KCTD1, KCTD11, KCTD9, KDM1A, KDSR, KIAA0040, KIAA0753, KIF13A, KIF16B, KIF20A, KIF23, KIF3C, KIF4A, KIFC3, KIRREL1, KLF10, KLF13, KLF3,
KLF6, KLF7, KLHDC7B, KLHL2, KLHL5, KMO, KRT18, KRT34, KRT6A, KRT71, KRT78, KRT8, KRTAP2-3, KYAT3, LAMA1, LAMA4, LAPTM4B, LAS1L, LBR, LDHB, LEPROT, LETM2, LFNG, LGALS3, LGALS3BP,
LGALS9C, LHFPL2, LHX1, LIAS, LIMA1, LIMS1, LMNB2, LMO7, LOC102724023, LOC102724428, LOXL2, LPAR6, LRAT, LRATD1, LRCH1, LRIG1, LRIG3, LRP12, LRRC8A, LRRC8C, LRRK1, LRRK2, LTA4H, LTBP1, LUZP1,
LYPD3, LYPD6, LZTS1, MAGED2, MAL2, MALL, MAN2A1, MAP10, MAP1LC3B, MAP3K20, MAP3K7, MAP4, MAP4K3, MAP4K4, MAPK13, MAPK14, MAPKBP1, MARCKS, MARCO, MARS1, MARVELD3, MAST4, MAT2B, MBNL1, MBNL2,
MCAM, MCC, MCFD2, MCL1, MCMBP, MEAK7, MED14, MED15, MED20, MEIS1, METAP1, METTL15, MEX3C, MFAP2, MFGE8, MFNG, MFSD2A, MFSD6, MGAM, MGLL, MICA, MICAL2, MICALL1, MIER1, MINK1,
MISP, MLLT10, MLLT11, MMAB, MMACHC, MMP1, MMP2, MMP9, MMS19, MN1, MOB1A, MOB3A, MOB3C, MOGS, MPRIP, MPZL2, MRC2, MRPS10, MRTO4, MSANTD3, MSN, MSRB3, MST1R, MTBP, MTHFD1L,
MTHFD2, MTURN, MVP, MXD1, MXRA7, MYCBP2, MYH9, MYL12A, MYL12B, MYO10, MYO1B, MYO1D, MYO1E, MYO5B, MYOF, N4BP1, NAA50, NAB1, NAB2, NBAS, NBPF3, NCAPD2, NCEH1, NCKAP1, NCKAP5L,
NDE1, NDEL1, NDFIP2, NECTIN1, NEDD9, NEK2, NFIB, NFKB1, NID1, NLRC5, NMT1, NOC3L, NOTCH1, NOTCH2, NPAS2, NPTN, NRG1, NRP1, NSD2, NSG1, NUAK2, NUCB1, NUDCD1, NUP107, NUP37,
NXN, OAS3, OAT, OCIAD2, OPN3, OPTN, OSBP2, OSBPL10, OSBPL3, OSMR, OXNAD1, OXSR1, P4HA2, PABPC4, PACS1, PALLD, PALM2AKAP2, PAMR1, PANX1, PAPSS1, PAQR7, PARD3, PARD6G, PARP8, PARVA,
PAWR, PAX8, PBX2, PCDH7, PDCD1LG2, PDE4DIP, PDGFA, PDIA6, PDLIM1, PDLIM4, PDLIM5, PDLIM7, PDXK, PERP, PFKP, PFN2, PGAP4, PGM1, PHACTR3, PHACTR4, PHF11, PHF19, PHLDB1, PHYHD1, PHYHIPL,
PI15, PI4K2A, PICALM, PID1, PIK3C2G, PIP5K1A, PITPNB, PITPNC1, PITPNM1, PKM, PKN1, PKP1, PKP2, PLA2G3, PLA2R1, PLAT, PLAU, PLAUR, PLCB3, PLCD3, PLCH2, PLD2, PLEKHA1, PLEKHA2, PLEKHF2,
PLEKHG1, PLEKHG2, PLEKHG3, PLEKHM2, PLIN3, PLIN4, PLK2, PLK3, PLP2, PLPBP, PLPP6, PLRG1, PLS1, PLS3, PLSCR3, PLTP, PLXNA1, PLXNA2, PMEPA1, PML, PNKD, PNMA1, POLD1, PORCN, PPARD,
PPFIBP1, PPHLN1, PPIC, PPP1R13L, PPP1R14A, PPP1R14C, PPP1R3C, PPP2R5E, PPP3CA, PPP3R1, PPP4R1, PPP4R3A, PPP4R4, PPTC7, PRC1, PRDM4, PRKAB2, PRKCI, PRNP, PROSER1, PRPF38B, PRPS2, PRR11, PRSS12, PRSS23,
PRTFDC1, PSRC1, PSTPIP2, PTBP3, PTGER4, PTGFRN, PTGS1, PTGS2, PTK2, PTK7, PTPN1, PTPN12, PTPN14, PTPN2, PTPN3, PTPRE, PTPRK, PVR, PXDC1, PXDN, PYGB, PYGL, QNG1, QPCT, RAB11FIP1,
RAB12, RAB1A, RAB31, RAB32, RAB38, RAB3GAP1, RABGEF1, RAC2, RACGAP1, RAD21, RAD51AP2, RALA, RALB, RANGAP1, RAP1B, RAP1GDS1, RAP2B, RAPGEF3, RAPGEFL1, RARS2, RASA2, RASAL2, RASSF10, RASSF8, RBBP7,
RBFOX2, RBM27, RBM7, RBMS1, RCC2, RCN1, REPS1, RFTN1, RFX2, RGS3, RHBDD1, RHBDF2, RHCG, RHOBTB3, RHOG, RIN2, RIPK2, RNF125, RNF144B, RNF216, RNF217, RNF43, ROBO1, RPL5, RPS6KA1,
RPS6KA4, RRAS, RRAS2, RSL24D1, RTKN, RTN4, RTP4, RTTN, RUNX1, RUNX2, RWDD4, RYK, S100A10, S100A3, S100A9, SACK1A, SACK1G, SAE1, SALL3, SAMD4A, SAMD5, SAMD8, SATB1, SCD5, SCRN1,
SDC1, SDC4, SDCBP2, SDK2, SDR42E1, SEC14L2, SEC14L3, SEC24B, SEMA3A, SEMA3C, SEMA3F, SEMA4B, SENP1, SEPTIN10, SEPTIN9, SERINC2, SERP2, SERPINB5, SERPINB8, SERPINE2, SERPINF2, SERPINH1, SESN2, SFSWAP, SGK1,
SGMS2, SH2D5, SH3BGRL3, SH3BP1, SH3BP4, SH3GLB1, SH3PXD2A, SH3PXD2B, SH3TC1, SHC1, SIK3, SIPA1L1, SIX1, SKA1, SLC12A4, SLC16A1, SLC16A3, SLC1A4, SLC1A5, SLC20A1, SLC20A2, SLC22A15, SLC25A24, SLC25A43, SLC2A1,
SLC2A9, SLC31A2, SLC36A4, SLC38A1, SLC38A2, SLC38A5, SLC44A2, SLC4A11, SLC4A7, SLC6A9, SLC75A1, SLC7A1, SLC8A1, SLCO3A1, SLF2, SLFN5, SLPI, SLTM, SMAD1, SMAD2, SMAD5, SMARCD1, SMIM29, SMIM3, SMTN,
SMURF1, SMYD2, SNAI2, SNAPC1, SND1, SNRK, SNX33, SNX6, SNX7, SNX9, SOCS6, SOD2, SORBS3, SORL1, SOWAHC, SOX2, SOX7, SP6, SPATA22, SPATS2L, SPCS3, SPECC1, SPHK1, SPRED1, SPRED2,
SPRY4, SPTAN1, SPTBN1, SPTLC1, SPTSSB, SQOR, SRGAP1, SRI, SRPK1, SS18, SSH1, SSR3, SSRP1, STARD13, STAT6, STK10, STK17A, STK17B, STK24, STK26, STK4, STT3B, STX6, SULF2, SWAP70,
SYMPK, SYNE3, SYNPO, TAC4, TAF2, TAGLN2, TAGLN3, TANC2, TAPBP, TARS1, TBC1D2, TBL3, TCEAL9, TCF12, TCF7L2, TCOF1, TEAD1, TENT4A, TENT5A, TENT5B, TES, TEX10, TEX15, TFAP2A, TFCP2,
TGFA, TGFB1, TGFBI, TGFBR1, THAP2, THEMIS2, THSD4, TIAM1, TIMP3, TIPARP, TJP2, TLE4, TLN1, TM4SF1, TM7SF3, TMBIM1, TMCC3, TMED7-TICAM2, TMEM154, TMEM156, TMEM184B, TMEM40, TMEM43, TMEM50A, TMEM51,
TMOD3, TMSB4X, TMUB2, TMX1, TNFAIP1, TNFAIP3, TNFRSF10B, TNFRSF21, TNFRSF6B, TNIP1, TNNI3, TNRC18, TNS3, TOM1L1, TOR4A, TP63, TPD52L2, TPM3, TPM4, TPX2, TRAF3IP2, TRAM1, TREM2, TRIM25, TRIM29,
TRIM35, TRIM7, TRIOBP, TRIP12, TRIP6, TRNP1, TRPV4, TSC22D3, TSKU, TSPAN1, TSPAN4, TSPAN5, TTC39B, TTC7A, TTLL11, TUBB6, TUBE1, TUBGCP2, TUSC3, TWF2, TWIST2, TWSG1, UBA2, UBE2C, UBE2D3,
UBE2Q2, UCHL1, UGCG, UGP2, UNC13D, USP1, USP12, UST, UTP4, VAT1, VEZF1, VGLL1, VLDLR, VPS26C, VPS36, VPS4B, VSIR, VTCN1, WAPL, WASL, WDFY1, WDFY2, WDR1, WFDC2, WIPI1,
WLS, WWC2, XPO1, XPO5, XRCC1, XYLT2, YAP1, YBX3, YME1L1, YWHAH, YWHAZ, ZBED2, ZC2HC1A, ZC3H7A, ZC3H7B, ZDHHC8, ZFP36L1, ZFP36L2, ZMYND8, ZNF185, ZNF219, ZNF395, ZNF436, ZNF486, ZNF496,
ZNF572, ZNF626, ZNF629, ZNF697, ZNF710, ZNF90, ZXDB, ZYX
